Gene list: tamoxifen-143
Species: Homo sapiens
Database: Harmonizome dataset CMAP Signatures of Differentially Expressed Genes for Small Molecules
Set type: small molecule perturbation
Association: gene-small molecule associations by differential expression of gene following small molecule perturbation
Measurement: gene expression by microarray

Increased expression (100):
NKX3-1, ISG20L2, MOB1A, NR3C1, IFNA10, NENF, C1orf174, GYPB, SYNE2, CALHM2, PCNX1, ZNF576, RLBP1, HMMR, TSC22D3, FPR1, STYXL1, KLF15, DCAF6, MRPS30, SAP18, CDC40, NCAN, TP53BP1, HFE,
ZNF286A, GRIK5, APAF1, CASP10, SLC6A3, PC, SARAF, TAOK1, SC5D, TNFRSF21, TUBA3C, RAB8B, TAOK2, PRKAR1B, DPY19L1, VRK3, CYP2B7P, FANCF, MTO1, ARMC7, AUNIP, ABHD17B, DLGAP1, TBXA2R, TCEAL1,
CYP1A1, VPS8, OR2H2, FOLR1, CHRNB2, CD22, PLCXD1, BMP7, ALPK1, SURF2, CASP1, AHR, SYDE1, PPP1R8, MYCBP, KLHL24, TOR1AIP1, ACRV1, H2BC8, CNKSR1, SLC50A1, HSPA9, UROD, CIC, SLC1A4,
CHERP, GSK3A, POT1, ZNF408, MIR9-1HG, FCGR1BP, GOLGA4, VWA8, RAI14, MED8, RGS12, LUZP1, TAF5L, CREM, F5, PLEK, HIGD1A, TEAD4, SPN, NEUROD2, TIMM10B, CYRIB, ZNF358, POP1, STXBP6

Decreased expression (97):
- ACAD10 (acyl-CoA dehydrogenase family member 10)
- ADM2 (adrenomedullin 2)
- AEN (apoptosis enhancing nuclease)
- AIPL1 (AIP like 1 HSP90 co-chaperone)
- AMT (aminomethyltransferase)
- ANKRD46 (ankyrin repeat domain 46)
- AP3M2 (adaptor related protein complex 3 subunit mu 2)
- ARHGEF5 (Rho guanine nucleotide exchange factor 5)
- ARNT2 (aryl hydrocarbon receptor nuclear translocator 2)
- ARRB2 (arrestin beta 2)
- ASB13 (ankyrin repeat and SOCS box containing 13)
- ASB6 (ankyrin repeat and SOCS box containing 6)
- ASIC4 (acid sensing ion channel subunit family member 4)
- ATXN2 (ataxin 2)
- BAP1 (BRCA1 associated deubiquitinase 1)
- BARX2 (BARX homeobox 2)
- BCL2L14 (BCL2 like 14)
- CA14 (carbonic anhydrase 14)
- CADPS2 (calcium dependent secretion activator 2)
- CAPG (capping actin protein, gelsolin like)
- CAV3 (caveolin 3)
- CCDC7 (coiled-coil domain containing 7)
- CCNL2 (cyclin L2)
- CCS (copper chaperone for superoxide dismutase)
- CD82 (CD82 molecule)
- CDC42EP1 (CDC42 effector protein 1)
- CFAP74 (cilia and flagella associated protein 74)
- CHAF1B (chromatin assembly factor 1 subunit B)
- CHRNA2 (cholinergic receptor nicotinic alpha 2 subunit)
- CLCA1 (chloride channel accessory 1)
- CLUHP3 (CLUH pseudogene 3)
- COG7 (component of oligomeric golgi complex 7)
- COQ8A (coenzyme Q8A)
- CPTP (ceramide-1-phosphate transfer protein)
- CRABP1 (cellular retinoic acid binding protein 1)
- CWF19L1 (CWF19 like cell cycle control factor 1)
- DCP1A (decapping mRNA 1A)
- DTL (denticleless E3 ubiquitin protein ligase adapter)
- EGR3 (early growth response 3)
- ENTPD6 (ectonucleoside triphosphate diphosphohydrolase 6)
- ERN2 (endoplasmic reticulum to nucleus signaling 2)
- EXOSC9 (exosome component 9)
- FAM86C1P (family with sequence similarity 86 member C1, pseudogene)
- FLNC (filamin C)
- FMO6P (flavin containing dimethylaniline monoxygenase 6, pseudogene)
- FMOD (fibromodulin)
- GRM4 (glutamate metabotropic receptor 4)
- GRWD1 (glutamate rich WD repeat containing 1)
- IGF2BP2 (insulin like growth factor 2 mRNA binding protein 2)
- IL2RB (interleukin 2 receptor subunit beta)
- INTS12 (integrator complex subunit 12)
- JOSD1 (Josephin domain containing 1)
- KIF20B (kinesin family member 20B)
- MAL (mal, T cell differentiation protein (MAL blood group))
- MALL (mal, T cell differentiation protein like)
- MITF (melanocyte inducing transcription factor)
- MNT (MAX network transcriptional repressor)
- MRPL41 (mitochondrial ribosomal protein L41)
- MRPL52 (mitochondrial ribosomal protein L52)
- MTG1 (mitochondrial ribosome associated GTPase 1)
- MUL1 (mitochondrial E3 ubiquitin protein ligase 1)
- MVP (major vault protein)
- MYBL1 (MYB proto-oncogene like 1)
- NDC80 (NDC80 kinetochore complex component)
- NIPAL2 (NIPA like domain containing 2)
- NOD1 (nucleotide binding oligomerization domain containing 1)
- NOL6 (nucleolar protein 6)
- NXPH4 (neurexophilin 4)
- PABPC3 (poly(A) binding protein cytoplasmic 3)
- PACSIN3 (protein kinase C and casein kinase substrate in neurons 3)
- PADI1 (peptidyl arginine deiminase 1)
- PFAS (phosphoribosylformylglycinamidine synthase)
- PLCD1 (phospholipase C delta 1)
- PLXNA3 (plexin A3)
- PRAF2 (PRA1 domain family member 2)
- PRKACA (protein kinase cAMP-activated catalytic subunit alpha)
- PZP (PZP alpha-2-macroglobulin like)
- RAB3D (RAB3D, member RAS oncogene family)
- RAP1A (RAP1A, member of RAS oncogene family)
- RHOF (ras homolog family member F, filopodia associated)
- RIPK4 (receptor interacting serine/threonine kinase 4)
- SSBP3 (single stranded DNA binding protein 3)
- STK16 (serine/threonine kinase 16)
- SULT1B1 (sulfotransferase family 1B member 1)
- SUN2 (Sad1 and UNC84 domain containing 2)
- TBXT (T-box transcription factor T)
- TCEA2 (transcription elongation factor A2)
- TFAP4 (transcription factor AP-4)
- TIMM10 (translocase of inner mitochondrial membrane 10)
- TNFRSF8 (TNF receptor superfamily member 8)
- TRPM2 (transient receptor potential cation channel subfamily M member 2)
- TRPV2 (transient receptor potential cation channel subfamily V member 2)
- TSEN2 (tRNA splicing endonuclease subunit 2)
- VEGFB (vascular endothelial growth factor B)
- VPS39 (VPS39 subunit of HOPS complex)
- ZFHX2 (zinc finger homeobox 2)
- ZNF552 (zinc finger protein 552)
